Organism: Homo sapiens
Source: Harmonizome dataset NIBR DRUG-seq U2OS MoA Box Gene Expression Profiles
Set type: drug perturbation
Association: gene-drug perturbation associations by differential expression of gene following drug perturbation
Measurement: gene expression by RNA-seq

Increased expression (6):
CCNI PRR11 AKR1B15 ZKSCAN1 ORAI2 TRIOBP

Decreased expression (8):
SF3B6, MYL6, ZNF740, LRRC37B, MAGED1, FHL2, LDHB, RAB5IF

Gene set: BA-60-RH02_1uM
Dose=1uM, 3-(4-(8-Amino-3-tert-butylimidazo(1,5-a)pyrazin-1-yl)naphthalen-1-yl)-1-(3-(trifluoromethyl)phenyl)urea, IRE1 RNase Allosteric Inhibitor targeting ERN1 (Novartis, 73425700)
Link: https://pubchem.ncbi.nlm.nih.gov/compound/73425700
